Gene list: SNRPD2
Species: Homo sapiens
Database: Harmonizome dataset CM4AI KOLF21J CRISPRi Gene Perturbation Atlas
Description: small nuclear ribonucleoprotein D2 polypeptide 16.5kDa. The protein encoded by this gene belongs to the small nuclear ribonucleoprotein core protein family. It is required for pre-mRNA splicing and small nuclear ribonucleoprotein biogenesis. Multiple transcript variants encoding different isoforms have been found for this gene. [provided by RefSeq, May 2009] (NCBI Entrez Gene Database, 6633)
Set type: gene perturbation
Association: gene-gene perturbation associations by differential expression of gene A following perturbation of gene B
Measurement: gene expression by RNA-seq

Increased expression (325):
CCDC73, UQCC4, C5orf58, LYSMD2, NGFR, DMD, ZNF688, MYORG, TP53I13, ARSL, CYCS, UBE2QL1, EFNB1, MYH2, INPP4B, DUSP2, VASN, RBPJL, SYNJ1, NAT1, H2BC10, GALNTL6, LRG1, BMP8B, MTCH1,
ACADS, IQSEC3, SLC16A13, KIF25, ACOT2, ANGPT4, SLC51B, CFAP221, MSH4, POU5F1, TFF3, PLA2G15, GPM6B, SLC39A13, FTH1, ADISSP, PGAM2, MUC6, ADAMTS15, SMIM31, LYST, PCDHA6, SHISAL2A, C11orf52, SSTR1,
UNC13C, TBX18, TNFSF14, ZNF396, SLC46A1, EZHIP, GBA1, SPATA46, MOSPD3, OR2A5, TEKTIP1, P2RY8, ALKAL1, MYT1L, MPIG6B, PDE6G, FAM180A, FNDC11, NPM1, LOC124902694, MYBPC1, ALPK2, AGA-DT, SLC5A11, SLC25A20,
ABCG4, GNAT2, SYNDIG1L, FAM240C, OR6A2, CCNE1, PRSS36, NECAP1, GYPB, SFXN3, TAS2R1, PNMA8C, SLC25A46, FCGBP, GSTM2, LRRC55, KCNJ4, PAX7, SLC16A8, NT5C3B, HSD3B7, PRRT1B, NFAM1, GFRA3, OAS3,
TMPRSS5, PMP22, GDF6, ZAR1L, LRRC71, RBM44, RGS22, CNTFR, ZFP3, TATDN3, S100B, GJD3, PLEKHD1, CBARP, C4orf50, ALPG, GIPR, FOXN4, TSPAN8, SPATA20, ARMCX5-GPRASP2, SMTNL1, NGEF, FRG2C, SPI1,
C3AR1, STAC3, KARS1, MOB3A, TBX3, APOBEC4, PEX12, RAB11FIP5, AGT, BBS9, PPP1R42, LCAT, RAB11B, APC2, CARMIL3, PCDHB11, POMC, KLHL31, ACTA1, MARCHF10, PLAAT4, SMIM41, GHRHR, PDE1B, CENPC,
FLT3LG, MORF4L2, RPL19, C1orf162, TENT5C, HCN3, TMEM235, COL6A3, TMEM98, TULP2, DNAH10, POF1B, RAD51AP2, ZDHHC11B, ARR3, KRT222, NOX3, DGCR6, CYP1A1, RTBDN, HPD, TRADD, CLEC4G, CD244, TRIM54,
PLAT, RBMXL3, CLIC2, TMIGD3, AZIN2, MAPK11, KMO, IL12A, PLA2G4E, ERMN, SMIM22, HS3ST4, CHN1, NEK3, SSUH2, FBXO39, DUSP26, CCDC159, VWA7, CHI3L2, MYLK4, KLHL17, KLHL10, TSPAN16, RASA4,
HLA-G, MEIS2, ACSS1, ALOX12B, MAP1A, CXorf58, SYT5, CCDC175, CCDC178, UPK2, CFAP126, PFN4, FLRT1, ART1, MRPL16, CATIP, PCDHA11, ZFP92, TTC16, IGF1, TSLIG2, FGR, EPHA3, NT5DC4, MORN4,
VAV1, BCL2L10, MOS, ART3, PLEKHM3, PRSS22, HIGD1C, WFDC13, WFDC11, RDH16, ASCL5, NLRP7, TMEM88, SIAE, CLN5, KCNK15, KCTD4, LCK, NPB, LHX1, TAS2R19, MPZ, PRDM12, MYO1A, ASGR2,
LDHC, SPATA6L, GAD1, SPAG6, DCLRE1B, CDCP2, TP53INP2, PGPEP1L, PSORS1C2, TRPM1, DEFB134, EPO, C2orf78, LPAR5, KCNJ10, IGSF11, SLC8A3, BCAS4, POTEJ, LST1, TGM1, CLCNKB, DDX4, INCENP, DGAT2,
ECHDC3, S100A6, TLCD3B, RER1, ZNF32, DENND2A, MGLL, STX10, TFCP2, BBC3, DRAM1, ARL6IP5, SMAD6, DNAJA4, SEC11C, KCNT2, GPKOW, SFT2D1, HAPSTR1, MCM7, INTS2, SKI, STARD3, TFPI2, STARD9,
PRRT2, WDR27, GALNT2, KLF10, LOC102723564, RIPK2, NECTIN2, CFAP96, PCSK4, ACKR4, MRPL27, CLDN1, RARB, PPARGC1A, DOK1, FAAP100, RCN1, MTMR14, PYCARD, IL4R, TMEM135, ZNRD2, ASF1B, ALS2, SEM1

Decreased expression (187):
FKBP9 LRRC45 MPP2 PRKCH PLCH1 FAM227A TMEM106A CACNA1E MT1H TECPR1 ARHGEF6 SOWAHD PABPC5 PIGV POLM C6orf47 GPC1 ZBTB33 SPDYE2 ZNF283 SLF1 NLRX1 TMEM185B ZNF763 RNF166
PTBP1 RAD17 WASF1 GRM2 ZNF287 RELL2 GRHL3 PROM2 AP3S2 SEMA6C EGFL6 GUF1 ZNF263 DUSP19 TMEM171 KCNJ8 CD2AP CACNB3 RBM19 ADAMTS18 DNAJC5 CYP39A1 KLHDC7A TBC1D31 STX19
PLEKHA5 HTRA3 PHIP JPT1 NAXD ENTREP1 SPACA9 CHCT1 STAC2 ZBTB21 SPA17 TAS2R4 DPF3 OR2A7 LIPI BRD10 FAR1 MEOX2 SIN3A PIK3AP1 ZNF25 GMPR GPR87 CFAP90 GLYATL1
TPTE2 CYP4X1 RAB6A SCARF1 THAP1 ZNF426 LIMCH1 GEM OAZ3 COL11A2 TLL2 CCDC88B FBXO32 MANSC1 NPIPB15 TFAP2E CSNK1G3 IPO9 CTSD IFT56 POPDC3 EPSTI1 INPP5J ZNF641 FAM149A
PSMB8 THRB RECK PTPRU SETBP1 CDC27 TMEM51 CRIP3 CCDC51 PPIP5K1 SORBS1 NEXMIF FBXO25 PI4K2A DRC3 CHRNA3 TMEM130 CMKLR2 CCDC125 DNAAF11 UNC5A RHPN1 TGFB2 PANX2 ZNF497
ARL17A RGPD5 USP27X PTGES MMP11 ELN DGKQ PSTPIP2 LMO2 CORT ZFP69 LTC4S PPFIA3 PPP2R1B CCT6B AMOT RASGEF1C VSIG1 ASXL3 NEK5 NPIPB12 MATN4 RFX8 SCAND3 MDH1B
TENT5A STAT3 GGT7 SUPT6H REXO2 PLS3 BCL2L14 DTD1 MRPL34 AKR1B1 UBE3D LDB2 TRAPPC11 SLC22A23 POLR2A MN1 GTF3C2 EAPP CALML4 MAGI3 HOOK2 IGHMBP2 SLC16A14 HHIPL1 EIF5B
SLC1A3 THOC2 USP24 DOCK4 NAA50 APPBP2 ANKH RSL1D1 ZNF385B IDI1 MCMBP PRRC2B
